Set: Theobromine
Species: Homo sapiens
Database: Enrichr library LINCS L1000 Chem Pert Consensus Sigs
Set type: genes differentially expressed after treatment with a drug or compound
Resource: https://maayanlab.cloud/sigcom-lincs/#/Download

Up-regulated or higher (244):
BCAR3, TRAM1, PSCA, UBE2W, EMP2, CEBPA, WIF1, NFKBIE, ELN, DNM1L, BDNF, LAT2, ETNK1, COL14A1, CYC1, TMEM70, PPP2R3C, ELOC, THY1, OMD, RPRD1A, MT1E, SOCS2, SLC35A3, ID4,
COPS5, GNE, TAGLN, ATP1A2, DSTN, OPN3, CLEC11A, TFRC, DUSP11, DSCC1, WWTR1, UBE2K, COMP, CFH, NNMT, GATM, KRT23, PPARG, S100A4, POLE2, S100A11, SST, NFATC3, TENT4A, RPA3,
SGCE, SLC30A1, RAB11FIP1, FAM3C, GREM1, PRDX2, EIF4E, NPTX2, LACTB2, MRPL13, SLC75A1, MRPS35, SUPV3L1, CHI3L1, PPP1R3C, TYROBP, GCLM, KLK6, NPIPB3, UCK2, PAK1IP1, HBB, PLAC8, SHB, INTS13,
SLPI, ATAD2, KRT7, NFKB2, SLC14A1, SMAD3, PYCARD, TECR, SLC38A1, PLAAT3, FUT1, TOP2A, CST6, CDC20, AHR, DBI, BCAT1, SRGN, DKK1, CAV1, TIMP1, DHRS2, CMAS, OLR1, FCER1A,
MBP, PEG10, GPRC5A, LY6E, HYOU1, S100A9, HTRA1, PDGFD, CDO1, CHAC1, EFHD2, PKP2, S100P, GPR37, IMP3, IFITM2, PSMD5, NEK2, S100A8, ADIRF, GNA15, CAPZA2, CALR, SNRPB, METTL18,
VPS4B, PTS, CDH11, ZNF586, ZC2HC1A, ZNF468, SORL1, PHLDA1, APMAP, GGH, KYAT3, TPBG, MRM2, SOAT1, CRYZ, LAMP5, LGALS1, BGN, CCNE2, ZFPM2, CALHM2, MED21, CCNB1, ACSL4, VPS72,
TM9SF3, FASTKD3, PUF60, CLU, EFEMP1, CDKN2C, IL1R1, BMP4, CD58, ARMC1, CACYBP, EIF5A, CYTL1, ARHGDIB, IDH3A, RECQL, GOLT1B, ACTA2, TMEM176B, TEFM, USP46, CD320, EEF1D, STAR, ZNF551,
LEPR, SLC25A32, MUC16, DUSP12, RARRES2, CASP2, FXYD5, PDGFRL, GAS1, CRIP1, CILP, RNFT1, VCAM1, IL20RA, CCNG2, LPL, MARCO, CA2, MDFIC, BHLHE41, EREG, ABCA8, CAV2, EPHA3, ANXA1,
COMMD8, SCRG1, CEMIP, MYBL1, LYPLA1, SLC52A2, FEZ1, IER5, THBS2, DMAC2L, WASF1, C7, CFD, LRRC17, FST, ELOVL4, SLC1A4, CLIC5, ST6GALNAC5, IL18, RRS1, ZNF217, OSR2, PPIB, ENOPH1,
SLC12A2, PLK1, MRPS28, DSE, HSD17B2, MMP2, SERPINE2, PEX2, OLFML3, AMIGO2, PCNA, AGO2, TERF1, KLK10, MNAT1, DEPTOR, UPK3B, RHOBTB3, SHCBP1

Down-regulated or lower (242):
KCNJ16, ITGB3, SAT1, DENND5A, DPEP1, FGR, CD27, SPATA20, SHTN1, MST1, APOC3, CAPN3, BCL11B, YPEL5, SLC7A7, MAF, KYNU, MICAL2, TFCP2L1, LAMP3, GPC3, AMDHD2, GNG11, PDZK1IP1, GABBR1,
CEACAM5, CYFIP2, CA12, PGAP3, TOX3, PTPRK, SULT1C2, BEX4, FUCA1, DGLUCY, FOS, NOX4, DYSF, SLC3A1, TRAPPC3, PDK1, LPP, PI3, PSMD3, EPHX2, KCNN2, APOB, BASP1, CHRDL1, FAM171A1,
LSS, MAPK13, EIF1AY, PARD3, CASC3, ACOX2, CXCL1, RUBCNL, AKR1C3, TARBP1, NDRG1, ALDH1A1, CLASRP, DIAPH2, ITGA6, SLC7A8, GALNT7, BIN1, MSRB2, CRYM, CLCN3, ACLY, NPL, TENM1, PLOD2,
SPINT2, DDIT4, DNAJC7, CYP4F3, RETREG1, SIDT2, LTF, BPI, GBP1, PGGHG, SCD, GALNT12, FAXDC2, USP9Y, AMT, MMP9, ACO2, NQO2, RHOB, SVIL, CES2, SERPINA1, RAD23B, TBC1D4, PHYH,
CD52, CSAD, E2F2, TUBB2A, TAL1, SMAD1, PFKL, ADI1, LTA4H, TKT, NTS, ODC1, KLF2, IRS2, FCGBP, KDM3A, PRKCQ, HMG20B, PFKP, MUC2, EIF2AK3, PFKM, ALDH1A2, LETMD1, CLCA1,
TUBA4A, KIF1B, AMACR, CRYL1, ATP2B4, CD2, CLIC2, ENO2, MGAM, MSMO1, HPN, AK4, FMO5, SULT1A1, OAZ2, COL4A5, CD74, COL18A1, SNCA, GSDME, QPCT, HACD1, ANXA3, PRKD3, TCN1,
LAMA3, CENPE, SERPINI1, SLC22A5, HEPH, SFRP1, AKR1B10, ALDOC, PASK, PHGDH, EGLN1, LYN, ABCC6, ANKZF1, APOA1, PER3, INPP5F, SRC, AIM2, CBX7, USP18, PLBD1, SELENBP1, HLA-B, OPTN,
EFNB2, KRT5, FAM162A, LGALS2, MAOA, AFP, TGM2, TFF1, PRAME, PRKACB, MMP12, EFCAB14, MICAL3, CDH3, RAB27A, SPINK4, BCL2A1, SELENOP, SLC22A4, CDH1, RPS4Y1, GNA11, STC1, RHOC, PACSIN2,
SLC25A36, PCDH9, BEX3, CXCL9, NRN1, SLC6A8, NOP53, CXCL13, NDN, CTSH, COL4A6, KDM5D, MAFB, CCNG1, POU2AF1, ABCC4, DNAJB2, ACVR1B, LRP2, P2RY13, FABP1, BAMBI, PF4, ENTPD4, CEACAM6,
SLA, CKB, ADM, ADAMDEC1, CXADR, C5AR1, DBN1, KLRK1, BPHL, CHST2, EIF4B, RELB, PRUNE2, IGFBP2, TNFSF10, TSPAN8, ZNF266
